FOXD3 KO MOUSE GSE58960 CREEDSID GENE 1417
Mus musculus, Enrichr library TF Perturbations Followed by Expression

Study: GSE58960
Set type: genes differentially expressed after knockdown, knockout, mutation or overexpression of the named gene
Resource: http://www.ncbi.nlm.nih.gov/geo/

Up-regulated or higher (270):
Apoe, Htra1, Rbm34, Ifi35, Parp12, Nop58, Cxcl2, Dppa2, Plin2, Mylpf, Egr1, Ctsd, Lilrb4a, Ifit3, Cltc, Sdc4, Thbs1, Ctsz, Ctnnal1, Picalm, Xaf1, Gadd45a, Tagln, Gnl3, Atp6ap2,
Vps26a, Cav1, Ifi27, Crabp1, Serpine2, Psme2, Nptn, Tpm4, Isg15, S100a11, Prnp, Tpp1, Psmc5, Cebpb, Cst3, Tbrg1, Dynlt3, Rpl35, Anxa3, Sqstm1, Rps2, Eif3g, F3, Timp2, Prr13,
Ptgr1, Hspb1, Vmp1, Hmga2, Psmc2, Id3, Lamp2, Col5a2, Serpine1, Srgn, Cpe, Mmp3, Fnta, Pls3, Pgrmc1, Il6, Atp6ap1, Avpi1, Ctss, Vim, Gpx8, Ptgs2, Tnc, B2m, Atp6v0c,
Rpn1, Ptp4a2, Ccl2, Myadm, Psmc4, Prss23, Sin3b, Wtap, Irgm1, Anapc10, Lox, Anxa5, Ctsl, Snhg1, Gba1, Atp6v1g1, Ccnd2, Rpl23, Nop56, Rps24, Arpc2, Spp1, Fabp5, Mtpn, F2r,
Vgll3, Eif2s2, Npc2, Gstp1, Sec16a, Sptan1, Cald1, Msn, G3bp2, Snx5, Rars1, Tfpi2, Capn2, Hexa, Flrt2, Itpripl2, Phldb2, Serinc1, Sdcbp, Atp6v1c1, Lgals1, Serpinb2, Parp9, Tfap2c, Calm2,
Degs1, Atp5mc3, Rpl13, Phlda1, Ubc, Tax1bp3, Fth1, Anxa1, Atp6v0d1, Ccl7, Myh9, Ier3, Arpc1b, Actg1, Srsf5, Itm2b, Gng10, Gpx1, Eif5, Rpl7a, Rhoq, Ckap2, Ifit1, Shisa5, Gsto1,
Hsp90aa1, Laptm4b, Wsb1, Rtn4, Ctsb, Inhba, Cdh11, Bcap31, Gns, Rpl9, Acta2, Mat2a, Ero1a, Pin1, Rab18, Taf13, S100a13, Btg1, Fstl1, Asah1, Cd81, Noct, Klf2, Timp1, Lamp1,
Sat1, Mir17hg, H2bc4, Rplp0, Mmp13, Ubxn1, Ywhag, Tmed2, Tmsb4x, Cdkn1a, Ifitm3, Lrpap1, Ccl3, Il1b, Gng11, Dusp4, Dcn, Cd14, Calm1, Cox4i1, Fbln2, Ddx5, Mpeg1, SAA3P, Slc25a4,
Grn, Ddx3x, Col1a2, Bst2, Adam9, Lgals3, Rplp1, Tuba1b, Esd, Prdx5, Akr1a1, Saraf, Hnrnph1, Fat1, Bgn, Psmd6, Usp18, Rpl32, Rps4x, Tex10, Ckb, Txndc9, Hmgn5, S100a6, Itm2c,
S100a10, Igfbp7, Psap, Rplp2, Sparc, Trim25, Tead1, Basp1, Psmc3, Rnf149, Fbxo15, Rps5, GVINP1, Ccn2, Rtp4, Gsn, Postn, Lhfpl6, S100a4, P4hb, Tmem131, Emp1, Eef1b2, Clic1, Rnase4,
Mreg, Nudt4, Fos, Ccnd1, Cdipt, Anxa2, Cstb, Tusc3, Gabarap, Lefty1, Ifrd1, Cxcl1, Selenos, Oaf, Fn1, Cd44, Actb, Lsm7, Laptm4a, Snx3

Down-regulated or lower (259):
Rps27l, Anp32e, Hnrnpll, Fam162a, Dpy30, Mthfd1l, Usp28, Tpi1, Cdc20, Sinhcaf, Pold2, Sap30, Dstn, Skil, Atp5pf, Insig1, Dusp6, Tbca, Cks1b, Lsm5, Rab9, Sumo2, Paics, Polr2k, Uqcrc2,
Akap12, Hsp90ab1, Nop10, Snrpe, Mettl5, Bex1, Fgf4, Hnrnpa3, Cox6c, Eras, Gapdh, Chchd1, Top1, Tomm5, Bzw2, Mix23, Glod4, Ldhb, Bnip3, Psip1, Vbp1, Hadh, Tdg, Chchd2, Hk2,
Ndufa13, Dek, Lbr, Ube2t, Pkp2, Mkrn1, Zranb2, Vdac1, Park7, Pnp, Phc1, Lmnb1, Ddit4, Rpl15, Rpl36al, Parp1, Klf4, Cacybp, Mcm6, Chchd10, Tmem230, Xrcc5, Mrpl24, Cripto, Bex4,
Rnf145, Fem1b, Dut, Tcp1, Sdhb, Atp5pb, Vdac3, Sox2, Sarnp, Eif4a2, Gmnn, Cdca8, Neurod1, Cnbp, Ivns1abp, Mrfap1, Gabpa, Pigq, Msh2, Calca, Prps1, H2az1, Rbpms2, Hprt1, Mki67,
Hax1, Krt8, Nipsnap1, Slc2a1, Atp5f1b, Set, Pald1, Iars1, Uba2, Cyrib, Socs3, Lsm4, Lars1, Ndufa6, Syce2, Hnrnph3, Stmn1, Klhl13, Sumo1, Ahcy, Snord47, Serbp1, Hnrnph2, Tvp23b, Hmgb1,
Imp3, Cldn7, Eef1e1, Krt18, Eif4b, Slc25a5, Nono, H4c3, Cse1l, Gdi2, Btf3, Eif4a1, Pim3, Ndufv2, Uchl3, Coxfa4, Pgam1, Rps6ka6, Mthfd1, Gemin6, Higd2a, Snrpd1, Pebp1, Phlda2, Psph,
Aldoa, Gsta4, Pcnp, Tcea3, Upp1, Samm50, Phf10, Tcfl5, Med30, Mcm4, Atp5f1a, Hnrnpa0, Hint1, Tma7, Tdh, Snrpd2, Ptges3, H2ax, Tet1, Banf1, Cox7a2, Morc1, H3c2, Tcf15, Ndufb11,
Nudcd2, Qdpr, Hspd1, Cdk1, Snhg8, Pgk1, Uqcr11, Ccnb2, Bccip, Clns1a, Mtm1, Ndufa7, Fkbp3, Rbmxl1, Psat1, Mcl1, Mrps16, Msmo1, Gab1, Ndufs6, Glo1, Txnip, Snrpa1, Ybx3, Dhx15,
Mad2l1, Flnb, Ldha, Ezh2, Espl1, Tardbp, Pfdn4, Nsun2, Pkm, Snrnp40, Klf10, Clk1, Pou5f1, Suclg2, Igfbp2, Snrpf, Pdk1, Rfc4, Tubb2b, Dusp9, Nedd4, Il2, Mrpl18, Actr2, Kdm1a,
Dnmt3b, Uqcrfs1, Sp3, Ect2, Snhg6, Birc5, Sfxn1, Csrp2, Anp32a, Hmgcs1, Idi1, Cyc1, Atp5po, L1td1, Cdh1, Mcm7, Ywhae, Ooep, Sf3b1, Asns, Eif1ax, Cct6a, Gtf2e2, Cox5a, Ing2,
Ppa1, Epcam, Lyar, Stmn2, Naf1, G2e3, Spint2, Adh5, Mettl9
